# ML264_HS-578T

Organism: Homo sapiens
Source: Harmonizome dataset Tahoe Therapeutics Tahoe 100M Perturbation Atlas
Set type: drug perturbation
Association: gene-drug perturbation associations by differential expression of gene following drug perturbation
Measurement: gene expression by RNA-seq

ML264 perturbation in HS-578T cell line (Tahoe Therapeutics)

Increased expression (100):
- COL6A3 (collagen type VI alpha 3 chain)
- HSP90B1 (heat shock protein 90 beta family member 1)
- PABPC1 (poly(A) binding protein cytoplasmic 1)
- HSPA5 (heat shock protein family A (Hsp70) member 5)
- IGFBP3 (insulin like growth factor binding protein 3)
- CDH13 (cadherin 13)
- SPOCK1 (SPARC (osteonectin), cwcv and kazal like domains proteoglycan 1)
- COL1A2 (collagen type I alpha 2 chain)
- ENO1 (enolase 1)
- CADM1 (cell adhesion molecule 1)
- CANX (calnexin)
- TRIO (trio Rho guanine nucleotide exchange factor)
- KCNMA1 (potassium calcium-activated channel subfamily M alpha 1)
- NDRG1 (N-myc downstream regulated 1)
- EEF2 (eukaryotic translation elongation factor 2)
- HSP90AB1 (heat shock protein 90 alpha family class B member 1)
- CALR (calreticulin)
- SERPINE1 (serpin family E member 1)
- FNDC3B (fibronectin type III domain containing 3B)
- VEGFA (vascular endothelial growth factor A)
- HIVEP2 (HIVEP zinc finger 2)
- MYH9 (myosin heavy chain 9)
- SPARC (secreted protein acidic and cysteine rich)
- PPP1R15A (protein phosphatase 1 regulatory subunit 15A)
- CXCL8 (C-X-C motif chemokine ligand 8)
- ITGB1 (integrin subunit beta 1)
- RPS8 (ribosomal protein S8)
- FBN1 (fibrillin 1)
- UBR5 (ubiquitin protein ligase E3 component n-recognin 5)
- BNIP3L (BCL2 interacting protein 3 like)
- CALU (calumenin)
- TGFBI (transforming growth factor beta induced)
- HNRNPA2B1 (heterogeneous nuclear ribonucleoprotein A2/B1)
- GBE1 (1,4-alpha-glucan branching enzyme 1)
- COL5A1 (collagen type V alpha 1 chain)
- GOLGB1 (golgin B1)
- P4HA1 (prolyl 4-hydroxylase subunit alpha 1)
- SOD2 (superoxide dismutase 2)
- ASPH (aspartate beta-hydroxylase)
- JARID2 (jumonji and AT-rich interaction domain containing 2)
- ALCAM (activated leukocyte cell adhesion molecule)
- GFPT1 (glutamine--fructose-6-phosphate transaminase 1)
- PLOD2 (procollagen-lysine,2-oxoglutarate 5-dioxygenase 2)
- TPT1 (tumor protein, translationally-controlled 1)
- SQSTM1 (sequestosome 1)
- P4HB (prolyl 4-hydroxylase subunit beta)
- PTK2 (protein tyrosine kinase 2)
- HSPA9 (heat shock protein family A (Hsp70) member 9)
- ADM (adrenomedullin)
- STC2 (stanniocalcin 2)
- MTDH (metadherin)
- NAMPT (nicotinamide phosphoribosyltransferase)
- RAB2A (RAB2A, member RAS oncogene family)
- MYO10 (myosin X)
- ERO1A (endoplasmic reticulum oxidoreductase 1 alpha)
- GOLGA4 (golgin A4)
- HSP90AA1 (heat shock protein 90 alpha family class A member 1)
- PGM3 (phosphoglucomutase 3)
- TTC3 (tetratricopeptide repeat domain 3)
- GANAB (glucosidase II alpha subunit)
- POSTN (periostin)
- PDIA3 (protein disulfide isomerase family A member 3)
- ZSWIM6 (zinc finger SWIM-type containing 6)
- COL3A1 (collagen type III alpha 1 chain)
- RABGEF1 (RAB guanine nucleotide exchange factor 1)
- FN1 (fibronectin 1)
- RAB1A (RAB1A, member RAS oncogene family)
- EEF1A1 (eukaryotic translation elongation factor 1 alpha 1)
- PDE10A (phosphodiesterase 10A)
- MACF1 (microtubule actin crosslinking factor 1)
- PDIA6 (protein disulfide isomerase family A member 6)
- RPS12 (ribosomal protein S12)
- NAP1L1 (nucleosome assembly protein 1 like 1)
- EIF3H (eukaryotic translation initiation factor 3 subunit H)
- NAV2 (neuron navigator 2)
- YBX1 (Y-box binding protein 1)
- JUN (Jun proto-oncogene, AP-1 transcription factor subunit)
- HNRNPU (heterogeneous nuclear ribonucleoprotein U)
- PICALM (phosphatidylinositol binding clathrin assembly protein)
- RND3 (Rho family GTPase 3)
- ZFAND3 (zinc finger AN1-type containing 3)
- ARRDC3 (arrestin domain containing 3)
- RPS3 (ribosomal protein S3)
- LIMS1 (LIM zinc finger domain containing 1)
- HYOU1 (hypoxia up-regulated 1)
- FXR1 (FMR1 autosomal homolog 1)
- TPM3 (tropomyosin 3)
- HILPDA (hypoxia inducible lipid droplet associated)
- RAB7A (RAB7A, member RAS oncogene family)
- ANKRD11 (ankyrin repeat domain 11)
- QKI (QKI, KH domain containing RNA binding)
- FNIP1 (folliculin interacting protein 1)
- TRAM1 (translocation associated membrane protein 1)
- SFPQ (splicing factor proline and glutamine rich)
- PCBP2 (poly(rC) binding protein 2)
- NALF1 (NALCN channel auxiliary factor 1)
- CCNY (cyclin Y)
- KTN1 (kinectin 1)
- TFG (trafficking from ER to golgi regulator)
- DST (dystonin)

Decreased expression (100):
- TMSB10 (thymosin beta 10)
- MT2A (metallothionein 2A)
- GAPDH (glyceraldehyde-3-phosphate dehydrogenase)
- ZBTB20 (zinc finger and BTB domain containing 20)
- TFPI (tissue factor pathway inhibitor)
- HMGA2 (high mobility group AT-hook 2)
- PSD3 (pleckstrin and Sec7 domain containing 3)
- DPYD (dihydropyrimidine dehydrogenase)
- MT1X (metallothionein 1X)
- OSMR (oncostatin M receptor)
- PARP14 (poly(ADP-ribose) polymerase family member 14)
- TIMP3 (TIMP metallopeptidase inhibitor 3)
- LOC112694756 (uncharaterized LOC112694756)
- PALLD (palladin, cytoskeletal associated protein)
- GLIS3 (GLIS family zinc finger 3)
- PAPPA (pappalysin 1)
- TIMP1 (TIMP metallopeptidase inhibitor 1)
- WWTR1 (WW domain containing transcription regulator 1)
- KLF7 (KLF transcription factor 7)
- RIGI (RNA sensor RIG-I)
- HAS2 (hyaluronan synthase 2)
- ITGA5 (integrin subunit alpha 5)
- DPYSL3 (dihydropyrimidinase like 3)
- CALM1 (calmodulin 1)
- SAMD9 (sterile alpha motif domain containing 9)
- VCL (vinculin)
- SEMA5A (semaphorin 5A)
- STAT1 (signal transducer and activator of transcription 1)
- TRPS1 (transcriptional repressor GATA binding 1)
- RPLP1 (ribosomal protein lateral stalk subunit P1)
- EBF1 (EBF transcription factor 1)
- CAVIN1 (caveolae associated protein 1)
- RPL32 (ribosomal protein L32)
- MAP1B (microtubule associated protein 1B)
- MICAL2 (microtubule associated monooxygenase, calponin and LIM domain containing 2)
- FRMD4A (FERM domain containing 4A)
- ERRFI1 (ERBB receptor feedback inhibitor 1)
- F3 (coagulation factor III, tissue factor)
- KLF6 (KLF transcription factor 6)
- FTL (ferritin light chain)
- SLC7A2 (solute carrier family 7 member 2)
- IFI6 (interferon alpha inducible protein 6)
- SH3BGRL3 (SH3 domain binding glutamate rich protein like 3)
- ANTXR2 (ANTXR cell adhesion molecule 2)
- NREP (neuronal regeneration related protein)
- STK38L (serine/threonine kinase 38 like)
- MBNL1 (muscleblind like splicing regulator 1)
- EHD2 (EH domain containing 2)
- AOPEP (aminopeptidase O (putative))
- DLG1 (discs large MAGUK scaffold protein 1)
- ZC3HAV1 (zinc finger CCCH-type containing, antiviral 1)
- PIEZO2 (piezo type mechanosensitive ion channel component 2)
- JAK2 (Janus kinase 2)
- RFX8 (regulatory factor X8)
- S100A6 (S100 calcium binding protein A6)
- EGR1 (early growth response 1)
- PLSCR1 (phospholipid scramblase 1)
- MTSS1 (MTSS I-BAR domain containing 1)
- ARHGAP29 (Rho GTPase activating protein 29)
- CALM3 (calmodulin 3)
- IFITM3 (interferon induced transmembrane protein 3)
- ACTN4 (actinin alpha 4)
- ZMYND8 (zinc finger MYND-type containing 8)
- SGIP1 (SH3GL interacting endocytic adaptor 1)
- IFIT3 (interferon induced protein with tetratricopeptide repeats 3)
- CAPNS1 (calpain small subunit 1)
- RFTN1 (raftlin, lipid raft linker 1)
- ODF2L (outer dense fiber of sperm tails 2 like)
- IQCJ-SCHIP1 (IQCJ-SCHIP1 readthrough)
- JMJD1C (jumonji domain containing 1C)
- MAP3K5 (mitogen-activated protein kinase kinase kinase 5)
- LMAN1 (lectin, mannose binding 1)
- PNRC1 (proline rich nuclear receptor coactivator 1)
- ICAM1 (intercellular adhesion molecule 1)
- COL1A1 (collagen type I alpha 1 chain)
- KIAA1217 (KIAA1217)
- SOX4 (SRY-box transcription factor 4)
- LGALS1 (galectin 1)
- MBD5 (methyl-CpG binding domain protein 5)
- FAM20C (FAM20C golgi associated secretory pathway kinase)
- RPS24 (ribosomal protein S24)
- LY6E (lymphocyte antigen 6 family member E)
- CCL5 (C-C motif chemokine ligand 5)
- CBX3 (chromobox 3)
- SH3PXD2B (SH3 and PX domains 2B)
- VPS13B (vacuolar protein sorting 13 homolog B)
- FHL2 (four and a half LIM domains 2)
- TPM1 (tropomyosin 1)
- DDX60L (DExD/H-box 60 like)
- TAPBP (TAP binding protein)
- CAV1 (caveolin 1)
- PTPN12 (protein tyrosine phosphatase non-receptor type 12)
- PHLDB2 (pleckstrin homology like domain family B member 2)
- NPC1 (NPC intracellular cholesterol transporter 1)
- SMAD3 (SMAD family member 3)
- GPR141 (G protein-coupled receptor 141)
- RPS19 (ribosomal protein S19)
- MX2 (MX dynamin like GTPase 2)
- TENM1 (teneurin transmembrane protein 1)
- CFB (complement factor B)
